# BRD-K06180729_DM163 BRD-K06180729_HT29_6.0_h_10.0_um

Organism: Homo sapiens
Source: Harmonizome dataset LINCS L1000 CMAP Signatures of Differentially Expressed Genes for Small Molecules
Set type: small molecule perturbation
Association: gene-small molecule associations by differential expression of gene following small molecule perturbation
Measurement: gene expression by L1000 assay

Increased expression (14):
- MARCKSL1 (MARCKS like 1)
- SFN (stratifin)
- LTF (lactotransferrin)
- 1060P11.3
- HSPA4L (heat shock protein family A (Hsp70) member 4 like)
- MMP7 (matrix metallopeptidase 7)
- HLA-DQA1 (major histocompatibility complex, class II, DQ alpha 1)
- CD24 (CD24 molecule)
- AK1 (adenylate kinase 1)
- RPL37A (ribosomal protein L37a)
- EIF5A (eukaryotic translation initiation factor 5A)
- S100A2 (S100 calcium binding protein A2)
- FAM30A (family with sequence similarity 30 member A)
- GOLM1 (golgi membrane protein 1)

Decreased expression (21):
FBXL12, HOXD1, TUBA1A, TRIM2, IL1R1, MAN1A1, PRG2, SCGB1D2, SLCO3A1, PDPN, ARMCX1, CLC, SPINK1, ACKR3, VTCN1, MME, ADD3, CCND2, WNT5A, BEX4, MDK
